Gene set: BB-44-CQ48_10uM
Species: Homo sapiens
Database: Harmonizome dataset NIBR DRUG-seq U2OS MoA Box Gene Expression Profiles
Description: Dose=10uM, Resveratrol, Antioxidant;Anti-inflammatory targeting NQO2, TTR (Novartis, 445154)
Link: https://pubchem.ncbi.nlm.nih.gov/compound/445154
Set type: drug perturbation
Association: gene-drug perturbation associations by differential expression of gene following drug perturbation
Measurement: gene expression by RNA-seq

Increased expression (6):
- MT2A (metallothionein 2A)
- CST3 (cystatin C)
- KISS1 (KiSS-1 metastasis suppressor)
- MZT2A (mitotic spindle organizing protein 2A)
- CHPF (chondroitin polymerizing factor)
- TIMP1 (TIMP metallopeptidase inhibitor 1)

Decreased expression (19):
- TMSB4X (thymosin beta 4 X-linked)
- DHRS2 (dehydrogenase/reductase 2)
- CDV3 (CDV3 homolog)
- GSPT1 (G1 to S phase transition 1)
- PTMA (prothymosin alpha)
- COPS7A (COP9 signalosome subunit 7A)
- TUT4 (terminal uridylyl transferase 4)
- PUSL1 (pseudouridine synthase like 1)
- RCOR3 (REST corepressor 3)
- TPM1 (tropomyosin 1)
- FAM171A1 (family with sequence similarity 171 member A1)
- SLC25A21 (solute carrier family 25 member 21)
- ATAT1 (alpha tubulin acetyltransferase 1)
- SHB (SH2 domain containing adaptor protein B)
- ING1 (inhibitor of growth family member 1)
- PIGS (phosphatidylinositol glycan anchor biosynthesis class S)
- PGK1 (phosphoglycerate kinase 1)
- MMACHC (metabolism of cobalamin associated C)
- PWWP3A (PWWP domain containing 3A, DNA repair factor)
